Set: BRD-K98976117
Species: Homo sapiens
Database: Harmonizome dataset LINCS L1000 CMAP Chemical Perturbation Consensus Signatures
Set type: small molecule perturbation
Association: gene-small molecule associations by differential expression of gene following small molecule perturbation
Measurement: gene expression by L1000 assay

Increased expression (238):
CDC27 FBXO5 CCDC88C PIAS1 ERCC6L ZNF10 RIC8B RIOK2 SAP30L KIF20A HMGN5 ASIC3 KPNA2 UTP3 NDST4 ISCA1 HAUS3 AGO3 UBR2 RSRP1 TTLL7 CUL3 ATG2B CEP55 DNAJB6
EXO1 CBLL1 CROCCP2 CCDC15 ZNF480 SIGLEC1 AP4E1 RANBP10 USPL1 HSPA2 LARP4 PGM3 ADH6 TRAF3IP3 CCL14 CDC25C SLC33A1 SLC25A17 BAG3 DNAJA1 SLC31A1 NUSAP1 AUNIP DBT CDKL1
CTH PNISR NR5A2 PRP4K ARL6IP1 ADGRL4 CWH43 ZNF263 STRAP ATG4A UBR7 NDUFAF7 WRN TEX2 TRIM52 TXLNG MYCT1 ATP6V1E1 ZBED8 DDIT3 SNAP29 CDC6 CRELD2 HJURP FASTKD1
AVIL PTTG1 HEXIM1 CLK4 XPNPEP3 EDRF1 LUC7L3 FAM53C PAPOLA RAD21 EAF2 GIPC2 TEX15 DCLRE1B NEMP1 CEP97 ALKBH1 GPC5 BTAF1 DNAJB4 TRIM23 WDCP DBF4 WAPL ERO1B
MAPKAPK5-AS1 FEN1 SGMS1 FBXO3 AASS TOPORS RBBP6 EIF1AX RAB33B RAD51AP1 CHORDC1 ZSCAN32 TUBD1 CPEB3 CAB39 GNRH1 SSTR2 UBE3A ADAM23 HMGB2 ATP8A1 LTN1 TEX14 APC RAPGEF4
HMMR MTRF1 KNTC1 TUBAL3 HAUS6 CDADC1 CCDC28A SLC28A2 KIF18A RNF11 KIF20B CCNT1 TMPO SNX16 GPRASP3 VAMP1 ASB7 AZGP1P1 AHCTF1 RPUSD2 CEP152 NXF1 SESN1 ZBTB6 CNGA3
DEPDC1 MINAR1 MAPK1 MFAP1 CYP39A1 HSPA4L THAP9 CREG1 SETMAR EPB41L3 ABHD3 VCPIP1 MINPP1 FBXO28 FGL2 RANBP6 MEIS2 SLC25A46 ZNF214 BLM ATAD5 ZWILCH OVGP1 SUV39H2 USP29
MFAP3 SH3BGRL PANK3 DNAJC28 KITLG CRISP2 ZNF234 OR2J3 FAM234B EPHA5 CSNK1A1 PPM1D PARP2 PTGES3 CALCB RAD17 ETFDH CCNE2 CLCA1 ATAD2 STAT1 MACIR CENPI MOSPD1 CEP135
RMND5A ZNF177 USP15 SENP5 MBNL3 GPR176 MTHFD2L TMED7 BRD8 YTHDC1 MIS12 ZNF235 G3BP2 ZCCHC2 FKBP1A ZBED4 ALDH2 CHML RFC1 CITED2 ELF2 SRRD MS4A6A MLLT3 ZKSCAN5
PSMC2 PBLD ZFX EMP2 DIAPH3 ISCU TSPAN2 UTP6 ZNF254 FUBP1 NSUN6 DCP2 CLEC1A

Decreased expression (236):
IER3, ANXA11, TSPAN14, ELF3, LAMB3, CLCF1, EPS8L2, SLC35H1, POMT2, MMP14, PTPRU, EMP1, SEMA4F, PARP3, ELOVL1, PLXNB1, CSTPP1, ADH7, IL36A, ACTR1B, UBL4A, AMDHD2, KLF6, SERPINE1, AHNAK2,
H6PD, BARX2, SMAGP, ERCC1, EPHA1, PAX2, STRA6, SLC28A1, IQSEC3, NOTCH3, YIPF2, PKLR, ORAI3, SLC35C1, PKP3, HPSE2, POLL, SLC12A4, BMERB1, KRT17, DDX54, DSPP, BRD3OS, TINAGL1, TALDO1,
GPN2, FLII, WDR13, NLRX1, ABHD11, APOBEC3F, P3H3, TJP3, B4GALT7, IGF1R, LRP4, DSG3, MVP, PEX16, S1PR4, BATF, CRYBG2, GDF15, PADI1, ZDHHC24, SRPX2, PRSS22, EVA1B, SERPINB5, DNAJC17,
FBXO40, MFAP2, SLC67A1, SLC41A3, TP53I3, MATN1, LRRC41, NPAS2, PSMB4, NECTIN2, KRT4, COG4, PKN1, ECH1, PRB3, NNMT, TACSTD2, EVPL, TRPV4, HNF1B, BLMH, NT5C, B4GALT5, TBC1D2, AGPAT2,
CHPF2, PGLYRP4, FHL2, SDC4, ZNF282, COPS6, KIAA0319, BLVRA, TSC22D1, TRPC4AP, SLC6A11, CLUL1, CD151, ARF5, POLD2, HDAC11, POLR3D, FAM107A, RAPGEFL1, PEX10, STK24, NQO1, GLP1R, KALRN, RBM17,
GNA15, DCTPP1, SFTPC, CACNG5, PSMC3, FUT6, TRAF3IP2, ITPKC, PHC2, RGCC, GSTM5, PIGO, LMX1B, TRPV2, LRRC61, KCNH4, PTGES2, S100A2, PPP1R13L, CLDN4, POFUT1, SPTBN2, GCNT3, RRAD, ALOX12,
POLR1E, DTNB, KRT7, KIF25, LTBP2, PAQR4, HACL2, DLX6, RFXANK, OR10H1, PPL, RRP1, SYT13, SSH3, RNF126P1, SLC22A7, PAOX, TRIP10, GLRX, SLC39A4, NOP53, CHMP6, CSK, INO80B, TICAM1,
CASP4, USE1, ALDH3B1, PVR, SZT2, CLNS1A, DDR1, PAFAH1B3, CRH, FCAR, AKAP12, GPR35, KCNN4, DNPEP, PARN, TRIM31, NIPSNAP1, DLX5, SNED1, HPN, GTF2IRD1, DNASE1L1, MGAT4B, CBLC, TNFRSF10C,
ZNF821, DBN1, RAB25, EREG, LRP3, CCR6, BTN2A3P, PTGIR, CYREN, JMJD7, PLEKHA6, ARL4C, NFKBIE, CEACAM5, ZNF324B, NLE1, SLPI, CD226, CLDN3, ADRA2C, OGFOD3, RIN1, INO80D, NUDT18, CRNN,
ACP2, TMEM161A, NDST2, CD79B, RABGGTA, FIBP, NINJ1, KIF1C, STAMBP, FGGY, SHC3
